Organism: Homo sapiens
Source: Enrichr library LINCS L1000 Chem Pert Consensus Sigs
Set type: genes differentially expressed after treatment with a drug or compound
Resource: https://maayanlab.cloud/sigcom-lincs/#/Download

Up-regulated or higher (236):
ABCC3, ACOX2, ACTA1, ADK, ADORA2B, AGR2, AIM2, AKR1B10, AKR1C1, AKR1C2, AKR1C3, ALDH1A1, AMOTL2, ANXA3, ARHGEF2, ARMCX2, ASL, ASNS, ASS1, ATF3, ATF4, ATP10B, AUTS2, BASP1, BCAR3,
BET1, BIN1, CANX, CAPG, CAST, CBLB, CBS, CCNB1IP1, CD19, CD79A, CDK2AP2, CDKN1A, CEACAM6, CEBPG, CEMIP, CHAC1, CNPY3, COL14A1, CRABP1, CREB3L1, CRISP3, CTH, CXCL2, CXCL3, CXCL8,
DDIT3, DDIT4, DNAJB9, DUOX2, DXO, EEF1B2, EEF1D, EIF2AK3, EIF2S2, EIF3D, EIF3L, EIF4EBP1, EIF5, ELL2, ENO3, EPHA2, ERBB3, EREG, F3, FBN2, FHL2, FIS1, FKBP10, FKBP11, FKBP2,
FOSL1, GADD45A, GATAD1, GDF15, GNE, GOT1, GRB10, GSAP, GTF2IRD1, GTPBP2, HAX1, HDAC6, HDDC2, HDLBP, HERPUD1, HMOX1, HSPA13, HSPA5, ICAM3, IER3, IFITM1, IFITM3, IFRD1, IKZF1, IL1A,
IL6, INHBE, IRF9, ISG20, KCNJ2, KDELR3, KLF5, KLF6, KLF9, KLHL41, KRT18, KYAT3, LARP6, LCN2, LHPP, LIF, LOX, MAGED2, MAPK13, MET, MLPH, MRPS16, MRPS18B, MS4A1, MSLN,
MTHFD2, MUC2, MUC4, MUC5AC, MUC5B, MYC, MYL1, NEBL, NELFE, NQO1, NSA2, NUCB2, NUPR1, OARD1, OLFML2A, OLFML2B, OXA1L, PCK2, PDE4DIP, PGD, PHGDH, PLPP2, PLVAP, POPDC3, POU2AF1,
PPIB, PPP1R15A, PRL, PSAT1, PTPRD, PTX3, PYCR1, QTRT1, RCN1, RELB, RFTN1, RGS1, RND3, RPL26, RPL36, RRBP1, RRP12, RSL24D1, S100A11, S100A14, S100A6, S100P, SCG5, SDF2L1, SEC24D,
SEL1L3, SEMA3B, SERF2, SERPINB1, SETD5, SFTPA2, SFTPB, SHMT2, SLC1A4, SLC1A5, SLC2A10, SLC38A1, SLC38A2, SLC39A14, SLC3A2, SLC43A1, SLC7A1, SLC7A11, SLC7A5, SPAG7, SPATS2L, SPRY2, SQSTM1, SSR4, STC2,
SUPT3H, TFF1, TFF3, TGIF1, TMEM39A, TNFAIP6, TNFRSF10B, TNFRSF11B, TNFRSF17, TNNC1, TNNT1, TPBG, TPCN1, TPD52L1, TRIB3, TRIM16, TRIP6, TSC22D3, TSKU, TTN, TXNRD1, UGDH, UGT2B28, UPP1, USE1,
UXT, VEGFA, VEGFC, WDR45, WIPI1, XBP1, XPOT, YIF1A, ZFP36L1, ZHX2, ZIC1

Down-regulated or lower (246):
TYRP1 SLC9A6 PCSK5 VRK1 BTG2 GATM SNX10 SLC5A6 UBE2N KIAA0930 COL4A6 CENPF TOP2A FZD6 EOGT RRM2 HSPA2 EMP2 ARHGEF3 PRKAR2B UCP2 PSIP1 LBH REEP1 OSTM1
CSRP2 NARF NR2F2 SERPINB9 FYB1 TRIM14 ATAD2 TCF21 NFIB MCM6 HACD2 LMO2 ALDH1A2 FKBP1B PSMD12 NUP85 TK1 HECA BUB1 NAE1 GALNT11 DPYSL3 TUBB2A QPCT TNFSF10
TUBA1A CENPE TMEM164 TOB1 NEK2 TACSTD2 PCLAF HS2ST1 PEX11A PLA2G15 WDR47 PTGER4 PSMD2 TSPYL5 OSBPL8 NCAPH BIRC5 SESN1 AKAP7 PHTF2 TMEM45A LBR ASCL1 OIP5 MCM10
SPAG5 DUSP7 MSH6 COL4A5 PBK MAF S100A8 SNRK SLC25A44 CENPU SKP2 ESPL1 HSPB8 DCT SFRP1 ARL6IP1 NCAPD2 S100A7 PLIN2 KIF20A DMXL1 HOXB7 TMPO SC5D KLF10
NUSAP1 TPPP3 MELK PODXL OLFM1 PPP2R1B ADD3 THAP11 ABCC5 LEMD3 ANKRD46 CDK2 RRM1 CD93 GNPTAB MMP7 CRYBG1 PDLIM3 SCPEP1 TSPYL4 IFI30 SFPQ HOXC6 FAR2 KIF2C
LGALS3BP GALNT2 CTSZ ASPM TMEM158 MYBL2 CDKN2C GLIPR1 RBP1 HLA-DQA1 CTSV RNF38 PPP1R12A SELENOW THAP12 TPX2 RESF1 PRPF4 ZNF586 CDCA3 SIRPA TIGAR GTSE1 IGFBP2 GCA
DLGAP5 FASTKD5 FEN1 DUSP14 CANT1 MCM4 GINS1 DEGS1 OSR2 GINS2 NCAPD3 CDC20 GNS ADA SOBP HOXA5 TFRC CDC25A CDK1 UBE2S SLC25A4 DTL PTDSS1 GOLGA7 LCP1
ASF1B CCND3 GYS1 TMEM70 B4GALT6 BNIP3 CCL5 STOM TRIB2 ITGB2 TPGS2 LEPROTL1 CCNF NLRP2 FABP5 HMGN5 CSTA PRC1 CPB1 FGL2 PMEL PRKCB CA2 RFC5 CKB
KCTD12 SAP30 CDH1 CDH3 HELLS SMC1A EIF5A CLCA2 FNBP1 STIMATE PIN1 TMSB15A KPNA2 GPRC5B KIF18B KLHL21 TMX4 CLEC10A CPM FANCI STMN1 HMGN3 JPT1 CD99 HSPA1A
ASRGL1 ZWINT MAOB NCAPG ATP1B3 EFEMP1 CDC42EP4 NHERF1 MAFB NUDT4 NR2F1 AFF1 FAM53C ENOPH1 HOXC4 SUB1 CCNB2 GAS1 FAM234B AAMDC GJA1

Gene list: AG-879
